# CPC018 NPC 24H-pimozide-10.0

Organism: Homo sapiens
Source: Enrichr library LINCS L1000 Chem Pert
Set type: genes differentially expressed after treatment with a drug or compound
Resource: https://clue.io/

Up-regulated or higher (29):
- PMM2 (phosphomannomutase 2)
- AQP7 (aquaporin 7)
- FERMT2 (FERM domain containing kindlin 2)
- APOE (apolipoprotein E)
- HOXA5 (homeobox A5)
- DCLK1 (doublecortin like kinase 1)
- AOX1 (aldehyde oxidase 1)
- IFNA2 (interferon alpha 2)
- DYRK1B (dual specificity tyrosine phosphorylation regulated kinase 1B)
- ALG8 (ALG8 alpha-1,3-glucosyltransferase)
- ASB4 (ankyrin repeat and SOCS box containing 4)
- ASAP3 (ArfGAP with SH3 domain, ankyrin repeat and PH domain 3)
- NFIL3 (nuclear factor, interleukin 3 regulated)
- ADH5 (alcohol dehydrogenase 5 (class III), chi polypeptide)
- DOCK6 (dedicator of cytokinesis 6)
- RBM15B (RNA binding motif protein 15B)
- ATXN2L (ataxin 2 like)
- ERAP1 (endoplasmic reticulum aminopeptidase 1)
- ZNF395 (zinc finger protein 395)
- CSK (C-terminal Src kinase)
- RGS2 (regulator of G protein signaling 2)
- CEP68 (centrosomal protein 68)
- ARMH3 (armadillo like helical domain containing 3)
- ITGA2B (integrin subunit alpha 2b)
- ACTB (actin beta)
- PLCB3 (phospholipase C beta 3)
- RRP8 (ribosomal RNA processing 8)
- TFDP1 (transcription factor Dp-1)
- GUF1 (GTP binding elongation factor GUF1)

Down-regulated or lower (58):
- NAV2 (neuron navigator 2)
- POU4F2 (POU class 4 homeobox 2)
- SMG7-AS1 (SMG7 antisense RNA 1)
- NRG1 (neuregulin 1)
- AZGP1P1 (AZGP1 pseudogene 1)
- MYO10 (myosin X)
- ARHGAP35 (Rho GTPase activating protein 35)
- HAVCR1 (hepatitis A virus cellular receptor 1)
- DTNA (dystrobrevin alpha)
- NPM1 (nucleophosmin 1)
- REEP4 (receptor accessory protein 4)
- BRD3OS (BRD3 opposite strand)
- AFF1 (ALF transcription elongation factor 1)
- LONP2 (lon peptidase 2, peroxisomal)
- NPAS2 (neuronal PAS domain protein 2)
- ADCK2 (aarF domain containing kinase 2)
- IQSEC3 (IQ motif and Sec7 domain ArfGEF 3)
- APEH (acylaminoacyl-peptide hydrolase)
- AKTIP (AKT interacting protein)
- ABCA6 (ATP binding cassette subfamily A member 6)
- ATXN10 (ataxin 10)
- MYO1F (myosin IF)
- POU4F3 (POU class 4 homeobox 3)
- HMOX1 (heme oxygenase 1)
- TAF6 (TATA-box binding protein associated factor 6)
- EZH2 (enhancer of zeste 2 polycomb repressive complex 2 subunit)
- TAPBPL (TAP binding protein like)
- ZNF83 (zinc finger protein 83)
- COPZ2 (coat protein complex I subunit zeta 2)
- CD8A (CD8 subunit alpha)
- BRIX1 (biogenesis of ribosomes BRX1)
- IFT81 (intraflagellar transport 81)
- CD163 (CD163 molecule)
- CCR1 (C-C motif chemokine receptor 1)
- PPIA (peptidylprolyl isomerase A)
- PDE4DIP (phosphodiesterase 4D interacting protein)
- MFNG (MFNG O-fucosylpeptide 3-beta-N-acetylglucosaminyltransferase)
- OR10J1 (olfactory receptor family 10 subfamily J member 1)
- NPEPL1 (aminopeptidase like 1)
- AGRN (agrin)
- ALOX5AP (arachidonate 5-lipoxygenase activating protein)
- PAPPA2 (pappalysin 2)
- IL27RA (interleukin 27 receptor subunit alpha)
- HSPG2 (heparan sulfate proteoglycan 2)
- ATRX (ATRX chromatin remodeler)
- SYNRG (synergin gamma)
- GAPDH (glyceraldehyde-3-phosphate dehydrogenase)
- MCTP1 (multiple C2 and transmembrane domain containing 1)
- NEUROG3 (neurogenin 3)
- HLA-DQB1 (major histocompatibility complex, class II, DQ beta 1)
- TNFAIP8 (TNF alpha induced protein 8)
- CUL9 (cullin 9)
- CNPPD1 (cyclin Pas1/PHO80 domain containing 1)
- PPIE (peptidylprolyl isomerase E)
- DHDDS (dehydrodolichyl diphosphate synthase subunit)
- CD86 (CD86 molecule)
- ABCA5 (ATP binding cassette subfamily A member 5)
- ITGA2 (integrin subunit alpha 2)
